Organism: Homo sapiens
Source: Enrichr library RNAseq Automatic GEO Signatures Human
Set type: genes differentially expressed between conditions of a GEO RNA-seq study

Up-regulated or higher (250):
AC004951.5, AC005682.6, AC007325.4, AC008522.1, AC064850.4, AC074141.1, ACTN2, ADAM1A, ADAMTS10, ADAMTSL2, ADIRF, ADISSP, ADM, AEBP1, AFAP1L1, ALDH7A1, AMH, AMIGO3, APLN, AQP1, ARFGAP1, ARHGEF10L, ARHGEF16, ARL16, ARL2-SNX15,
ATP1A3, B4GALT2, BAHCC1, BASP1, BFSP1, BGLAP, BIN1, BMP1, BRD9, C1DP1, C1QTNF3-AMACR, CBS, CBX8, CCN1, CCN3, CD151, CDA, CDC25C, CDK5R1, CEACAM21, CERS1, CES3, CFAP47, CGREF1, CHCHD6,
CHURC1-FNTB, CLCF1, CLEC3B, COL8A2, COPG2, CORO7-PAM16, CPXM1, CRABP1, CRACR2B, CRIP2, CRYBB1, CSPG4P10, CTB-159G17.3, CTB-159G17.4, DBNDD1, DDX11L9, DHCR24, DLL3, DNASE1L2, DOC2GP, DPCD, DPYSL3, DPYSL4, DTX4, EEF1A1,
EEF1A1P5, EEF1E1P1, EEF1G, EIF3CL, EPS8L2, ERVMER34-1, ESPNL, ETV4, EVL, F12, FAM156A, FAM197Y3, FBLL1, FBXO16, FDXR, FGF17, FSCN1, FSD1, FXYD7, GATAD2A, GLS2, GOLT1A, GPC2, GPD1, GS1-124K5.12,
HDAC3, HDHD5, HIC2, HMGB3, HNRNPLP2, HOMER3, HSF2BP, HSF4, HSP90B1, HSPB6, IGFBP2, IL17B, ILF3, INA, ITM2C, ITPKA, JAG2, KAT2A, KIF1C, KLF2P4, KMT5C, LBX2, LHX6, LIME1, LMOD1,
LRP3, LRRN2, LRRN4CL, LTBP4, LYNX1, LYRM4, MAFB, MARCKSL1, MATCAP1, MATN2, MEGF6, MGMT, MMP17, MTSS2, MUC15, MVB12B, MXRA8, MYBL2, MYH3, MYL1, NCALD, NEIL2, NHERF2, NHSL2, NLGN2,
NNMT, NOL3, NOP56, NT5DC2, ODC1, ORMDL3, OSBPL5, P3H4, P4HB, PACSIN3, PCOLCE2, PDIA5, PDRG1, PIF1, PLAAT1, PLEKHG4B, PLTP, PODXL2, PRDX2, PRICKLE4, PRRT4, PRSS45P, PRX, PRXL2B, PTMAP1,
PTOV1, PTP4A3, RAB6B, RASA3, RBP4, RCOR2, RP11-196G11.1, RP11-27I1.6, RP11-302B13.5, RP11-369G6.2, RP11-392E22.5, RP11-488L18.6, RP11-496I2.5, RP11-551L14.7, RP11-552F3.12, RP11-561C5.4, RP11-571M6.15, RP11-73M18.2, RP3-426I6.2, RP4-583P15.15, RP4-669L17.8, RP4-734P14.4, RP5-994D16.12, RPL10, RPL13A,
RPL13AP5, RPL22, RPL23AP87, RPL3, RPL4, RPL5, RPL6, RPLP0, RPLP1P11, RPS3A, RPS4Y1, RPS8, RPSA2, RTEL1-TNFRSF6B, RTL5, RTN4R, SEPTIN5, SEPTIN9, SH2D5, SLC25A21, SLC25A6, SLC2A4RG, SLC4A11, SMIM10L2A, SNTA1,
SNX21, SOX12, SPON2, SRPK3, SRPX, SYNPO2L, TBKBP1, TCEAL5, TMEFF1, TMEM63C, TMEM98, TNNC2, TPM2, TRAF4, TSPAN7, UBE2CP2, UBTD1, VWA1, VWCE, WDR62, WNT11, YKT6, ZBTB12, ZNF16, ZNF575

Down-regulated or lower (250):
ABRA AC002543.2 AC007318.5 AC008746.5 AC010287.1 ADAM28 ADAMDEC1 AIRE AKR1C3 ANKRD20A5P ANKRD30BP2 AOC1 APOL6 AQP9 ARAP2 ARG2 ARHGAP42P5 ARRDC5 ATP8B5P B2M BCL11A BCL2A1 BIRC3 BMAL2 BTN3A3
CA2 CABLES1 CAPN8 CARINH CCDC175 CCL22 CCL5 CCL7 CCR7 CCRL2 CD163 CD180 CD274 CD38 CD47 CD53 CD80 CFB CHN2 CHST11 CICP4 CLC CLEC2B CLEC5A CLEC7A
CMAHP CMPK2 COXFA4L3 CPA3 CPHL1P CRLF2 CSF2RB CTC-412M14.5 CTD-2207O23.12 CTD-2370N5.3 CXCL10 CXCL11 CXCL13 CXCR4 CYBB CYTIP DAPP1 DCSTAMP DDX60 DDX60L DHRS9 DTX3L DUSP10 DUSP19 DUSP5
EBI3 EFHC2 EGR2 EIF2AK2 EPSTI1 EREG EVI2A EVI2B FAM117A FBXO39 FBXO48 FGD2 G6PC1 GATA3 GBP1 GBP1P1 GBP4 GBP5 GCH1 GFOD1 GIMAP2 GIMAP8 GK GLIPR1 GPR141
GPR171 GPR183 GPR75-ASB3 GPR82 GUCY1B2 H2AC6 H4C14 HERC5 HERC6 HRH1 HTR1F HYDIN2 IDO1 IFI44 IFI44L IFIH1 IFIT1 IFIT2 IFIT3 IFIT5 IFITM1 IFITM4P IL10RA IL18R1 IL18RAP
IL1RN IL33R IL5RA IL7R IRF4 ISG20 ITGAE ITGAX KLHDC7B KLK7 LAD1 LAMP3 LAP3 LEPR LGALS8 LPXN LRRC18 LXN LYSMD2 MEGF9 MILR1 MOB3B MPP4 MRC1 MS4A14
MS4A2 MS4A7 MTND5P19 MX1 MX2 MXD1 MYCT1 N4BP1 NFE2L3 NFKBIA NFKBIZ NPTX1 NR4A3 OAS1 OAS2 OAS3 OLR1 OOSP1 OR2T33 P2RY12 PAG1 PARP11 PARP12 PARP14 PARP9
PCDH9 PDE4DIP PGA3 PHF11 PHIP PLA2G4C PLA2G7 PLSCR1 PM20D1 PMAIP1 POLR1HASP PPM1K PPP1R16B PTBP3 QPCT RASSF9 RBMS1P1 REEP3 RGPD5 RGS13 RICTOR RIGI RNASE2 RP11-124L9.6 RP11-29H23.7
RP11-401N16.2 RP11-468E2.2 RP11-48B14.1 RP11-514O12.4 RP11-73B2.6 RP11-745O10.4 RP11-777B9.5 RPS6P20 RSAD2 RTP4 S1PR1 SAMD9 SAMD9L SAMSN1 SERPINB9 SH2B3 SIGLEC1 SLC18A2 SLC27A2 SLC39A8 SMG1P1 SNTB1 SP100 SP110 SP140
SPATC1 SPDYE11 SPDYE9 SPPL2A ST3GAL6 STAT1 TFPI THAP12P3 TIPARP TM6SF1 TMOD2 TNFRSF11A TNFSF10 TNFSF13B TNFSF4 TNFSF8 TRIM22 TTC39B UGT2B11 ULK4P2 WIPF1 XAF1 XKR3 ZC3HAV1 ZCCHC2

Gene set: Mir-486-5P Healthy Doncor Cd34 GSE140062 1
Study: GSE140062
